Set: CPC005 VCAP 24H-etoposide-10.0
Species: Homo sapiens
Database: Enrichr library LINCS L1000 Chem Pert
Set type: genes differentially expressed after treatment with a drug or compound
Resource: https://clue.io/

Up-regulated or higher (37):
HCCS GTF2F1 ADAMTS8 CNOT1 CASZ1 CNPPD1 GFPT2 NPR2 AP2B1 NOP14-AS1 DENND5B CD81 CALU TGM2 COX7B HEXB KCNH6 RAB3GAP2 SYK SULT1E1 KDM4A RNASEH2A MAB21L1 WWC2 TAX1BP1
CNKSR1 IL6ST ARID1A BCL2L13 ARMC6 CAT ATG10 EPRS1 AKR1C3 NOX4 PRKCI WSB1

Down-regulated or lower (28):
ASGR2, BAD, BCKDHB, BIN1, BRD4, BTBD7, CCNH, CD14, CREBZF, CRELD1, DAXX, DNAJB5, DSG2, EXTL3, GNG5, INTS3, JADE2, LINC00588, LINC01565, NAXD, OXCT1, PRKACA, RBM6, SMNDC1, THAP11,
TSPAN4, UBE3B, VIPAS39
